Organism: Homo sapiens
Source: Harmonizome dataset LINCS L1000 CMAP Signatures of Differentially Expressed Genes for Small Molecules
Set type: small molecule perturbation
Association: gene-small molecule associations by differential expression of gene following small molecule perturbation
Measurement: gene expression by L1000 assay

Increased expression (9):
TPD52L1 CDKN1A IL6ST INPP1 IL1R1 BTG3 HERPUD1 REG1A EGR3

Decreased expression (24):
- RRS1 (regulator of ribosome synthesis 1)
- CCNB2 (cyclin B2)
- TOX3 (TOX high mobility group box family member 3)
- RARRES1 (retinoic acid receptor responder 1)
- KIF20A (kinesin family member 20A)
- LPL (lipoprotein lipase)
- TOP2A (DNA topoisomerase II alpha)
- CDC20 (cell division cycle 20)
- DLGAP5 (DLG associated protein 5)
- NRIP1 (nuclear receptor interacting protein 1)
- HOPX (HOP homeobox)
- AURKA (aurora kinase A)
- RGS2 (regulator of G protein signaling 2)
- FAM13A (family with sequence similarity 13 member A)
- C1QA (complement C1q A chain)
- UBE2C (ubiquitin conjugating enzyme E2 C)
- C1QB (complement C1q B chain)
- PLK1 (polo like kinase 1)
- HMMR (hyaluronan mediated motility receptor)
- BIRC5 (baculoviral IAP repeat containing 5)
- CDC25B (cell division cycle 25B)
- HMGCS1 (3-hydroxy-3-methylglutaryl-CoA synthase 1)
- CDKN3 (cyclin dependent kinase inhibitor 3)
- BUB1 (BUB1 mitotic checkpoint serine/threonine kinase)

Gene list: BRD-A82371568_-666_HT29_6.0_h_10.0_um
